Pralidoxime
Homo sapiens, Enrichr library LINCS L1000 Chem Pert Consensus Sigs

Set type: genes differentially expressed after treatment with a drug or compound
Resource: https://maayanlab.cloud/sigcom-lincs/#/Download

Up-regulated or higher (247):
CYP4B1, CXCL2, USP18, NAA15, MINDY1, MXRA7, RHOB, CREB5, FKBP9, RGS3, ADAMTS5, E2F2, PTN, PDLIM7, FAM110B, MAMLD1, COA3, TUBA1A, VPREB3, BIN1, ARMCX1, DCHS1, COX7A1, SMC1A, BAG2,
CHODL, DBN1, ZBTB18, PFN2, UGCG, DLC1, CXCL1, KIF5B, NNMT, KHDRBS3, ADCY9, GEM, EPHX3, IRF7, IL13RA2, CEACAM5, SMTN, TNFRSF21, LY6E, TPI1, TESC, CXCL3, ILK, PDE4A, TLN1,
ZNF423, CAVIN3, PCP4, TGFB1I1, PTMS, LAMC1, GRWD1, CRYAB, TOB1, PPARG, QKI, DLK1, AGRN, SDC2, ADGRG1, FKBP11, CALU, PROM1, NQO1, JMJD6, MB, RGS19, ARAP3, PDGFD, FSTL1,
PLS1, DEFB1, TRIP6, MAST2, KDELR3, DPY19L1, CHSY1, MDK, MAGEA3, ARG2, AKR1C1, UCP2, CXCL13, PLIN2, LPL, CREB1, PRSS23, ZFAND6, GRB10, DEGS1, CDK2AP1, GTSE1, NPY, AGT, UBR4,
NXT1, CCDC85B, TTC39A, DNM1, CD248, PCOLCE2, GCLM, SFN, IMP3, TRIP10, BARD1, SPART, FGFR1, GREM1, GALNT14, MATN2, CP, ACKR3, TNFAIP6, SOX9, DNAJB6, LPCAT1, MAPK13, PGBD5, DGCR2,
PPIC, RARRES2, PLAAT3, RTN2, RNASE1, P3H1, DDX39A, SLC75A1, TCN1, SACS, KIF20A, KCNS3, CXCL8, ZNF185, KRAS, SFTPA2, FLNC, LAPTM4B, CD40, ICAM2, KCND3, NPY1R, ALDH1A1, STAB1, MMP1,
CDKN2C, SPON1, GNA11, MELK, IFT27, GABRE, CNN3, NDUFA6, ACOT9, SLC25A1, MT1M, SFTPB, PYCARD, INPP1, PUF60, LAMB2, CXCL6, TNC, UFD1, ISCA1, HEBP1, REG1A, WASL, PDGFA, SCAND1,
KAZN, CTNNAL1, TIAM1, TMSB15A, GGA1, PPP1R1A, IGFBP3, TSEN2, NDUFB6, GPX1, MCAM, ADIRF, TCIM, ARHGEF10, ALDH1L1, OLFM4, NID1, TENT4A, KANK2, TNFRSF10B, DCTN3, IFI44L, KRT7, CCDC86, CDC45,
CCL20, SLIT2, NPTX2, CSNK1E, NPTN, TPST2, MAPK9, WDR7, ISG15, PLIN1, DCLK1, TYMS, ZBTB20, CCNB1, TPSAB1, HSPA1A, COG2, ST6GAL1, RFX5, TFF3, CAP2, NT5DC2, MXRA5, TIMP4, CHST2,
HHEX, OAS1, MSMB, MMP7, HBEGF, CRLF1, RBPMS, COMT, TPSB2, SAMD4A, NR3C1, CLEC3B, FSCN1, CTSC, KLC1, FEN1, AZGP1, CALML5, LAMA4, GSTA4, BPIFA1, CD320

Down-regulated or lower (244):
ACP1, ACTA2, ACTG2, ACVR1B, ADD3, ADGRG6, ADM, AFF1, AGL, AK5, ALCAM, ALDH1A3, ALDH3B2, ALDH5A1, ANXA1, ANXA11, AOC1, AQP3, AREG, ARHGAP32, ATP9A, AUTS2, AZIN1, CA2, CADM1,
CAMK2N1, CAND1, CARMIL1, CCDC68, CCDC92, CCNA1, CD1E, CD3D, CDH1, CDS1, CEMIP, CEP57, CEP70, CEPT1, CGRRF1, CLDN8, CLEC2B, CLIC5, CLTB, CMPK1, CNN2, COL3A1, COL4A5, CPE, CRYBG1,
CSTA, CTSO, CTSS, CTSV, CTSZ, CXCL9, CYB561, DDIT4, DDX21, DENND1B, DMD, DMTF1, DNAJC6, DSG2, DSG3, DSP, DYNC1I1, EGFR, EIF4B, EIF5A, EPB41L4B, EPCAM, ERAP2, ERBB4, ESRP1,
F3, FAIM, FGF1, FGFR3, FGR, FKBP5, FNBP1L, FOS, FOSB, FOXN3, FTH1, FZD6, GADD45B, GALNT3, GAS7, GLUL, GM2A, GOLGA8A, GPNMB, GPRC5A, GREB1, GRIA2, GSTM3, HBB, HSD17B6,
HSPA2, HSPD1, ID1, IFI16, IGF2BP3, IL2RG, ITGAE, JUNB, KCNAB2, KDM5D, KIAA0513, KIF5C, KIFAP3, KLF5, KLK10, KRT6A, KYNU, LAMA3, LAMP5, LEF1, LEPR, LGALS2, LGALS3, LRRC41, LTA4H,
LUM, LYZ, MAB21L2, MAL, MAOA, MDFIC, ME2, METRN, MFSD1, MKNK2, MT1E, MT1HL1, MT2A, MXI1, MYH11, NDRG1, NEFM, NR1H2, NT5E, NTRK2, NTS, NUPR1, NUSAP1, ODC1, P2RX5,
PABPC4, PCDH9, PDIA3, PEBP1, PEG3, PI3, PIGB, PKP2, PLA2G4A, PLAU, PNMA8A, PRKCH, PRNP, PSMF1, PTGER4, PTHLH, PTP4A1, RAB21, RARRES1, RCBTB2, RELN, RFNG, RGS10, RGS20, RGS4,
RNASET2, RNF167, RPS6KA2, RTCA, RUFY3, S100A10, S100A8, S100A9, SAT1, SCGB1D2, SCGB2A2, SCPEP1, SELL, SERINC5, SERPINB2, SERPINE2, SFRP1, SFRP4, SGK1, SGPP1, SH3GL2, SH3YL1, SLC2A10, SLC31A2, SLC4A4,
SLC6A15, SLC7A7, SLC9A6, SLPI, SNAP25, SNCA, SNX10, SOCS2, SPRED2, STMN2, STXBP1, TAC1, TAGLN, TARBP1, TFDP1, TFDP2, TFPI, TFRC, THBS2, TIMM22, TKTL1, TLK2, TM4SF1, TMBIM1, TMEM176B,
TNFAIP3, TNKS2, TRMT13, TSPAN8, UGT2B28, USP6NL, UTP14A, VNN1, VSNL1, VTCN1, WDR47, WLS, XPNPEP1, YWHAZ, ZBTB16, ZFP36L2, ZIC1, ZNF274, ZSCAN18
